Organism: Homo sapiens
Source: CM4AI KOLF21J CRISPRi Gene Perturbation Atlas, Harmonizome

Up-regulated genes (246):
SSTR1 STARD4 BTC C10orf88 LY9 MEIS1 PDS5A ADAD2 SSH1 GBP6 ZNF524 DAW1 AMIGO3 MINDY4B UAP1L1 PCSK4 PANO1 SCFD1 ADTRP VSTM1 DSG3 TMPRSS6 HRH1 ZFP3 ZMYND15
KLK5 FBP2 COX6A2 PPP1R3A PATE4 WDR47 TNS4 CAV3 CD53 HPF1 CFH NCS1 TBC1D26 ALDH1A1 CABP7 CYTL1 LRRC63 FOS OTOR MLANA RHOJ SAMD5 NME8 SOX18 ABCA4
C3orf70 HPGDS VSX2 SLC12A3 SLC25A39 PMEL HSPA1L MFAP5 SLX1B SLC1A3 CGAS ASPA ACYP2 GREP1 CKAP5 AWAT1 MPZ APPL1 ZKSCAN7 CPZ UPK3BL2 CYP2E1 GBP1 ATR HEATR1
KRT86 LGALS4 WNT7B GJB5 CYP27B1 CHD2 ZNF136 GSC SERPINB5 CRAT PTGDR2 AVPR2 TREML1 TBPL2 WIPF1 NPPB MUC17 ZSWIM5 LOC124900192 CD34 IMPG1 NUTM2A SULT1A3 PNLDC1 TTC4
MAG KLLN GLUD2 GHRH MPL RSPH10B ERAS NUTM2G TEX12 FRZB GOLGA6B DUOX1 GNA15 ABCB11 HPD TRPC3 OR10K1 ANKRD33 B4GALNT2 HMGCLL1 TMOD4 GAL3ST2 LOC122394732 ENPP3 NAPSA
LRWD1 LY6S SAP25 LOXL4 KRTAP5-5 RUFY4 HMGB4 SLC36A2 CXCL2 FIMP1 CAMK2D FRMD8 GBP2 TAOK1 GET4 KLF2 AQP7 CXCR5 CARNS1 GABRB1 TTLL4 ARHGAP35 POTEF DLK2 CCDC158
NCCRP1 PHRF1 TBC1D10C ZC3H12D OLIG1 SP7 ZNF616 MAGEB16 B4GALNT1 PTPN9 PI16 PPWD1 PLVAP SYT15 CCDC184 TF PCDHGB5 ANXA4 HOXD3 GP1BA PGAM4 ELAVL4 FGF18 PXDN ATOH8
MTTP CCR3 NLGN1 ZNF541 CELA2B BTG4 SULT1C3 EMCN DCAF4L1 FOXE3 LORICRIN TSHZ3 KRT17 BBS10 GLYATL1B FAM177B CIMIP5 WASHC2A FBXO39 GPR37L1 EXOSC6 SLC10A5 ASH1L TIGIT DLD
CDK5R2 TMEM151A USH1G ARHGAP11A AP1G2 GMPS BLNK PVRIG LRRN4CL PPCDC PDCD1 GPRC5A SUN2 CD274 ZNF648 MYH1 ITIH2 LANCL3 ATP13A5 CLEC12A LDHC IFT38 SPMIP3 PLB1 MCOLN1
UBE2G1 MYOC KCNV1 PRR35 SETD6 TREX2 VWA7 TMEM225B SLC23A2 ACOX2 UPF2 XIRP2 TRIP11 SLC22A9 DFFA ZCCHC12 MZB1 FGR TPRX1 SDR9C7 EVA1B

Silenced gene: PPM1H
